TGF ALPHA
Homo sapiens, PTMsigDB

Category: sites that change under a treatment, curated by PhosphoSitePlus

Proteins with sites that go up (4):
- MAPK3 (mitogen-activated protein kinase 3): T202 up; Y204 up; PMID 17237269, 20471474, 17107963
- EGFR (epidermal growth factor receptor): Y869 up; PMID 16037379, 17237269
- MAPK1 (mitogen-activated protein kinase 1): T185 up; Y187 up; PMID 17237269, 20471474, 17107963
- AKT1 (AKT serine/threonine kinase 1): S473 up; PMID 17237269, 17107963, 21172654
